Gene set: Berbamine (dihydrochloride)_SW1417
Species: Homo sapiens
Database: Harmonizome dataset Tahoe Therapeutics Tahoe 100M Perturbation Atlas
Description: Berbamine (dihydrochloride) perturbation in SW1417 cell line (Tahoe Therapeutics)
Set type: drug perturbation
Association: gene-drug perturbation associations by differential expression of gene following drug perturbation
Measurement: gene expression by RNA-seq

Increased expression (100):
PLEC, PTPRN2, MAML2, LOC112694756, NFAT5, AGAP1, GPRC5A, NFIA, MGAT5, CTNNA1, CEMIP, SEMA3B, SDK1, HDLBP, FLNA, KRT18, NR6A1, UBR5, EIF4H, EPB41L1, MPRIP, IMMP2L, MACC1, MYOF, MED13L,
SERPINE2, KIAA1671, NDRG1, FNDC3B, RPL3, FAT1, OSBPL10, ZNF207, TRA2A, DSPP, BCL2L1, MYH14, ITGB4, DYRK1A, FXR1, BIRC6, ZMYND8, ARHGAP12, LPP, PTPRJ, GFPT1, CTBP2, CUX1, TRIO, XPO1,
MTMR3, EIF3B, PDIA3, ADAM19, JUP, EHBP1, TMCC1, SF3B1, MBNL2, NOP58, ST14, CMTM7, CCNY, FRMD5, CHD1, OSER1, NCOR2, ANXA2, CMSS1, CCDC200, TBC1D8, MYO1B, DIDO1, DLG1, KMT2E,
BMPR2, MSI2, MKRN1, HNRNPU, TMEM123, MYO18A, GNPDA1, SHANK2, SRRM2, ANO1, EZR, KDM7A, ARFGEF2, GMDS, CEP250, P4HA1, DOCK4, EEF2, GTF2IRD1, RBM33, TFG, ARCN1, FRAS1, RUNX2, XRN2

Decreased expression (100):
FTL, GAPDH, TMSB10, B2M, RPLP1, RPS6, PPDPF, HSP90AA1, CST3, RPL12, KRT8, RPS21, EIF1, RPL19, RPLP2, RPL28, RPS19, FTH1, RPL23, CCNL1, CALM2, LOC102724023, TPT1, RPS8, S100A10,
RPS3, RPL32, RPL31, MKI67, RPS12, PTMA, RPL37A, DCBLD2, RPL13A, AREG, ZNF292, RPL35A, RPS13, TAX1BP1, PSMA7, RPS17, HSP90B1, ELF3, H3-3B, YWHAB, ATP5F1E, RPL36, NAV2, RPS5, CENPF,
ARL6IP1, LUC7L3, MT2A, BHLHE40, LRRC58, RPS15, RPLP0, CLDN4, GADD45A, CBX3, VEGFA, ATRX, GPHN, RBM25, HLA-B, POTEF, IER3, YWHAZ, RPS27A, VIM, RPL35, PABPC1, EEF1G, RPS29, RPS11,
RPL26, RPL18, RPL8, RPS16, H2AC6, UQCRB, IFIH1, FUS, SKAP2, IFITM3, RPS27, RPL37, EIF5B, TXNRD1, HMGB1, CDK2AP2, EIF2S2, EGR1, YBX1, DIAPH1, ACTG1, PNISR, SLC38A1, ZFP36, RAD21
